# SARNP

Organism: Homo sapiens
Source: CM4AI KOLF21J CRISPRi Gene Perturbation Atlas, Harmonizome

Up-regulated genes (232):
CROCC2, PTPN7, SCLT1, FADS6, BSX, DPEP2, COX6A2, FRMD4A, IL18R1, SGPP2, SMG7, EIF4G1, LYZL1, UGT2B4, SRL, FAM47E, CHKA, TBX15, ARSA, FGF10, GABRA6, SERPINB5, TRPC7, PPP1R14C, ZNF620,
CCR3, SERPINE3, RP1, GCNT3, CXorf65, SLC26A7, RPN2, CPB1, KCNF1, UQCR11, AGTR1, ZC3H11C, CCDC40, VIT, JPH1, MAP1LC3B2, CD52, OPALIN, CFAP141, GOPC, RBBP7, DLX4, SLCO6A1, GPBP1, POU4F1,
FAM161B, TTLL11, GRM6, RASD2, OIT3, POTEI, CXCL1, BTG1, RPL11, MATR3, C1QL2, ANKRD63, RPL23A, SLC6A12, PDCD1LG2, PCDHGB4, RBPMS2, TDO2, C17orf113, CELA2A, NPPA, BSND, FKBP1C, NR4A3, NLRP9,
GOLGA6L4, GOLGA8R, DHX29, SPAG7, SUGP1, STXBP5L, PIK3R6, SMTNL1, SOAT2, IRX5, GLE1, RBP4, SHOX2, ARSH, ZMIZ2, FIBIN, SUMO3, SPATA32, PLEK2, TNNI1, SMCP, KIF5B, CREB3L4, PDLIM1, AMBP,
ZNF648, ATP1A4, SP6, UBA7, NLRP3, MTNR1B, TLCD4, ACOT12, CLPSL1, ICAM4, LONRF3, CMPK2, PNLIPRP1, CCR4, ANXA1, PITX2, FCRL5, SLC5A4, P2RX2, DUSP9, SULT2A1, C17orf78, LCN15, DNAI7, TLE6,
EIF3H, AWAT1, SNAP23, ABHD15, KDM2A, PIP5K1C, RELL2, LMNTD1, PVALEF, MYOCOS, MEI1, IK, RLBP1, MFAP4, TTC9B, MRPL50, PRSS21, GGN, MAEL, RAD51AP2, SULT1A4, NRROS, OTOR, TMPPE, SLC9A4,
AVP, EFCAB3, CIMAP2, LTB, DCAF8L2, TRIM55, TPD52L2, BTNL8, SPAG8, NCAPG, GOLGA8T, AZU1, CPNE1, PRR4, TAF9B, ASPA, STYXL2, TRIM54, SIGLEC15, INTS2, ASCL3, SVOP, CCDC170, OR2L2, CTAGE4,
TBX10, ZBTB16, AGAP9, OLIG1, OTUD6B, CAMLG, FSHR, GNG8, MUC6, FER1L6, DEFB108B, PPP1R3A, SDK1, GSC, GRAPL, OTOP3, C10orf90, IRGM, GPR55, COL22A1, MYCT1, SLITRK1, NWD1, SLC51B, NBPF14,
PRDM7, ADORA2A, INHBB, TMEM242, DGCR6, COX4I2, ALDOB, HRH1, RGPD4, PCDHGB5, FBLIM1, ENPP6, PFN4, CBLN2, ZNF492, RDM1, IQCM, CCN3, ISL2, EDN3, SACK1A, SLC4A8, ESM1, ITGAM, PRDM5,
OLAH, SPMIP6, PRB1, GABRR2, SLC5A1, SMIM31, MYEOV
